Organism: Homo sapiens
Source: Enrichr library LINCS L1000 Chem Pert Consensus Sigs
Set type: genes differentially expressed after treatment with a drug or compound
Resource: https://maayanlab.cloud/sigcom-lincs/#/Download

Up-regulated or higher (246):
ABLIM1, ACE2, ACSL1, ACSL3, ACTN1, ACTN4, ADGRE5, ADGRG2, ADIRF, ADM, AGPS, AGTR1, AHSP, AK4, ALDH1A1, ALDOB, ANG, ANXA1, ANXA3, AQP3, ARHGAP29, ARNT2, ASRGL1, AUTS2, BANK1,
BBOX1, BCL3, BLNK, BRD2, BSCL2, C1QA, C1RL, C7, CA2, CALML4, CARD10, CASP2, CCNB2, CD40, CD9, CDC42EP4, CDS2, CEACAM1, CELSR1, CFB, CFD, CLNS1A, CLU, COL4A3, COPS7A,
COXFA4L2, CPM, CPS1, CSRP2, CST3, CST7, CSTA, CTBP2, CTSH, CTSW, CXADR, CXCL9, CYBB, CYFIP2, CYP4B1, DCAF10, DCXR, DDIT4, DENND1B, DHCR7, DIAPH2, DNAJC7, DNM1L, EGFR, EHF,
EIF2S3, EPHA1, EPHA4, ERAP2, ESRP1, ETS2, FADS2, FAM107A, FGFR3, FKBP5, FLNA, FLRT3, FOLR1, FOXO3, FYB1, GALNT2, GLUL, GNPTAB, GPRC5B, GSTA1, GSTP1, HMG20B, HMGCS1, HNRNPA1, HNRNPL,
HSD11B2, HSD17B11, IARS2, IDH1, IDI1, IGF2BP3, IGFBP2, IGFBP6, IL18, INSIG1, ITGA6, JAG1, JCHAIN, KIF18A, KIF5C, KLF5, KLF6, KLK11, KRT13, KRT15, KRT81, LPAR6, LRP5, LRRFIP1, LTF,
LY6E, MAST4, MFSD12, MGAM, MGP, MICALL2, MKKS, MKNK2, MMP7, MPZL2, MS4A3, MSLN, MSMO1, MTUS1, MUC5B, NDRG1, NEBL, NEDD9, NEFH, NELL2, NFIB, NFIL3, NHERF1, NLRP2, NMRK1,
NOP56, NPIPB3, NPL, NQO2, NR1H2, NTS, OLFM1, OLFM4, OPN3, PAK1, PALLD, PANK2, PARM1, PCK1, PCNA, PCSK5, PCTP, PCYOX1, PDGFC, PDZK1, PEBP1, PIGB, PIK3C2B, PIR, PITX1,
PLA2G4A, PLCB1, PLEKHA1, PLN, PLPP2, PON3, PPFIBP2, PRODH, PRRG4, PRSS21, PRSS8, PTPRA, RAB25, RAB38, RARRES1, RASSF2, RASSF4, RBM34, RCOR3, RESF1, RETREG1, RHOB, RNASE2, RRBP1, S100P,
SCGB1D2, SCGB2A1, SCGB2A2, SCNN1A, SELENOP, SERPINA1, SFTPD, SH3YL1, SINHCAF, SIRPA, SLC16A4, SLC17A3, SLC1A1, SLC22A3, SLC44A4, SLC6A8, SLPI, SMC1A, SNX5, SORBS2, SPINT2, SPOCK2, SRD5A1, STAR, SULT1A1,
SYNE2, SYT1, TACSTD2, TARP, TBL1XR1, TESC, TM7SF3, TMPRSS3, TMT1A, TPM2, TSC22D3, TUBA1A, UBA6, VEGFA, VWF, WASHC4, YTHDF1, ZBTB16, ZMYM2, ZMYND8, ZYX

Down-regulated or lower (244):
MYB, IL13RA2, FEZ1, TMOD1, SPCS1, PDE4DIP, LRRC15, SLC2A10, BTG3, TNFAIP1, BICC1, CD83, SLC25A14, SPRY1, HOMER1, IFRD2, LIF, PIK3R1, PROM1, SRPRA, DPYSL3, TMEM97, PTN, PLAU, CXCL3,
PEG10, MOXD1, PLOD2, PTPRD, SEMA3C, GSTM3, SOHLH2, BAG2, CDC7, HTRA1, PLEK2, SYNM, HPGD, TDO2, NAMPT, SLC35G2, LRRC59, PKIA, CCNE2, PGAM1, FXYD5, TSPAN7, GSPT2, UCHL3, AP1S2,
LCN2, SLC46A3, LRIG1, HEY1, MFAP2, DCN, CYB5R1, ZFPM2, CX3CR1, S100A10, DEFB4A, LPL, DUSP2, STARD7, ENPP1, DUSP4, CD55, DHRS2, ATP6V0E1, PTX3, IL24, PANK3, SGCD, NPEPL1, MXRA7,
CHI3L1, ARMCX1, NAV3, RMDN3, STC1, COL8A2, HLA-C, FTH1, VEGFC, BAALC, PFKM, GLO1, JAM2, UCHL1, OLFML3, SLC25A15, LAMC2, PAMR1, POSTN, RTL8C, INHBA, ADAMTS5, DNAJC12, GHITM, GRP,
MOSPD1, HACD1, HOXB2, OXTR, HTRA2, DNAJA3, ECI2, MAMLD1, RPS4Y1, CCL4, IRS1, CH25H, TNIP1, ANPEP, IL1R1, GPX7, FAP, MLLT11, MARCKS, SALL2, SERPINB2, CLIP3, PENK, TWIST1, LCMT2,
AKR1B1, BACH2, HSPA8, PRDX4, TIMM22, CDYL, ELOVL5, ALDH7A1, CXCL8, PAX6, E2F2, ACOT9, PDZRN3, GNAS, AKR1C2, ST18, GSTA4, CXCL2, HAS2, AKR1C3, IER5, BASP1, PPIF, SPON1, EFNB3,
CCNB1, FKBP11, RPS5, MPDZ, CXCL1, HLA-DPB1, COL6A1, TNPO1, DUSP6, ITGAV, LAGE3, SCG5, AREG, RPL7, ADO, SAT1, TFPI2, CDKN2C, TGFBI, SLC20A1, BEX4, WTAP, SRPX, TMEM158, INHBB,
TAF9, CSTF2T, FST, BNC2, SLC39A14, LAMA3, GCLM, ARF4, VAMP7, DLC1, PTGER3, IL6, COL5A1, CDC25A, CBR1, COLEC12, FOXD1, VCAN, BMI1, AMIGO2, PURA, PDGFRA, MAP2K1, S100A7, EGR2,
SCUBE2, RPL29, PFN2, RHOBTB3, IL1B, HSD17B2, SLAMF1, IRF4, SH3GL3, BTF3, C1QTNF3, ACVR2A, TMSB15A, ZNF415, SRGN, CTSK, EGR3, HSPA1A, TUBB2A, UBE2E3, ANXA5, UBL3, NPY, IGF1, APLNR,
MGAT2, NRCAM, HLA-G, NXN, G0S2, PCOLCE, SPON2, NUCB2, MRPS2, MN1, HMGA2, AKR1C1, PI3, CLGN, OAS2, TXNDC9, ZEB1, ZCCHC24, CCL20

Gene list: Bromoethane
